Set: GSE146612 2 V 0 AMIODARONE HUMAN
Species: Homo sapiens
Database: Enrichr library RummaGEO DrugPerturbations 2025
Study: GSE146612
Set type: genes differentially expressed after treatment with a drug or compound
Resource: https://rummageo.com/

Up-regulated or higher (1772):
AACS AADAC AATF ABCA5 ABCC2 ABCG2 ABHD17C ABHD2 ABHD3 ABHD4 ABL2 ABLIM1 ABLIM3 ABRACL ACACA ACBD3 ACBD5 ACD ACLY ACO1 ACOT13 ACP7 ACSL1 ACSL3 ACSL4
ACSS2 ACTBL2 ACTN1 ACVR1 ADAM11 ADAM17 ADAMTS12 ADAP1 ADAR ADCY9 ADGRF4 ADGRG2 ADH5 ADIPOR2 ADM ADORA2A ADPRS ADRA2C ADSS2 AFAP1 AFAP1L1 AFF4 AGAP1 AGFG1 AGPAT4
AGXT AHDC1 AHNAK2 AHR AIFM2 AK4 AK5 AK7 AKAP8L AKNA AKR1A1 AKR1C1 ALAS1 ALDOC ALKBH7 ALOX15 ALS2 AMDHD2 AMIGO2 AMN1 ANK2 ANKRD1 ANKRD10 ANKRD11 ANKRD12
ANKRD27 ANKRD28 ANKRD29 ANKRD33 ANKZF1 ANO10 ANXA3 ANXA4 ANXA5 AP1M2 AP1S2 AP5Z1 APBB1IP APLN APLP2 APOC1 APOE APOL1 APOL2 APOL6 APP AREG ARFGEF2 ARFGEF3 ARHGAP21
ARHGAP23 ARHGAP29 ARHGAP5 ARHGEF18 ARHGEF2 ARHGEF28 ARL4D ARL8A ARL8B ARLN ARMCX3 ARMCX6 ARPC2 ARSL ASAH1 ASPNAT ASXL2 ATAD1 ATF3 ATF4 ATF5 ATG12 ATG13 ATG4D ATL1
ATOSA ATP11A ATP2A2 ATP2C1 ATP6AP1 ATP6V0A1 ATP6V0A2 ATP6V0B ATP6V0C ATP6V0D1 ATP6V0D2 ATP6V0E1 ATP6V1A ATP6V1B2 ATP6V1C1 ATP6V1D ATP6V1E1 ATP6V1F ATP6V1G1 ATP6V1H ATP8B4 ATP9A ATP9B ATRN ATXN10
ATXN7 AVL9 AVPI1 AXIN1 AXL AZIN2 B2M B3GALT5 B3GNT2 B3GNT3 B4GALT6 BAG1 BAG3 BAIAP2 BARX1 BATF2 BCAP31 BCAR1 BCL11B BCL2L2 BCL7A BEX2 BHLHE40 BIRC3 BLOC1S3
BLOC1S6 BLVRB BMERB1 BMF BNIP2 BNIP3 BNIP3L BOLL BRIP1 BST2 BTBD18 BTG1 BTG3 BTN3A2 BUD23 C11orf86 C17orf58 C19orf33 C1orf198 C1QL1 C1R C5orf22 C9orf72 CA12 CA9
CACHD1 CACNG6 CALD1 CALR CALU CAMK2B CAMSAP2 CAMSAP3 CANX CARD19 CARD6 CARS2 CASP1 CASP4 CASZ1 CATSPERG CBX7 CCDC107 CCDC68 CCL26 CCL3 CCL3L1 CCL5 CCN3 CCN5
CCNB1IP1 CCNG1 CCNG2 CCNL1 CCPG1 CCRL2 CCSER2 CD109 CD163L1 CD180 CD209 CD22 CD24 CD276 CD44 CD46 CD47 CD55 CD59 CD63 CD68 CD9 CDCP1 CDHR1 CDK4
CDK7 CEACAM1 CEBPB CEBPG CEMIP CEP72 CEP97 CERS1 CERS4 CERT1 CETN2 CFAP251 CFDP1 CHAC1 CHCHD3 CHCT1 CHIC1 CHKA CHMP2B CHMP4B CHORDC1 CHST11 CIB1 CIC CITED2
CKS2 CLCF1 CLCN4 CLCN5 CLCN6 CLCN7 CLDN12 CLEC1B CLIC1 CLIP2 CLIP4 CLK3 CLMN CLMP CLN3 CLN6 CLN8 CLTA CLTC CMPK2 CNIH4 CNN3 CNNM2 CNOT6 CNOT6L
CNOT8 CNPPD1 CNPY3 COA6 COL4A4 COLGALT1 COMMD3 COMMD5 COMMD7 COPRS COQ10B CORO1B CORO1C COX7A2L COXFA4L3 CP CPEB1 CPEB4 CPPED1 CPQ CPT1A CRACD CREBL2 CREBRF CREG1
CRIM1 CRIPT CRTAP CSF1 CSF2RA CSGALNACT2 CSPG5 CSRNP1 CSTB CTNS CTSA CTSB CTSD CTSH CTSL CTSO CTSS CTTN CUTA CX3CL1 CXCL3 CXCL5 CXCL8 CXXC1 CYB5B
CYB5R1 CYBRD1 CYP1B1 CYP4A11 CYP4F11 CYP51A1 CYRIA CYSTM1 CYTH3 DAD1 DAGLB DAZAP2 DBI DCAF16 DDAH1 DDIT3 DDIT4 DDIT4L DDRGK1 DDX60 DDX60L DEDD2 DENND10 DENND4C DENND5A
DEPP1 DERL1 DGKD DGKE DHCR24 DHCR7 DHDDS DHRS7 DHRSX DHX32 DHX34 DHX58 DKK1 DLL4 DMTN DNAJB6 DNAJB9 DNAJC5 DNAJC8 DNASE2 DNER DNMBP DOCK11 DOLK DPH3
DPP3 DPP7 DPYSL2 DPYSL5 DRC10 DSCAM DSG2 DTX3L DUSP12 DUSP13A DUSP3 DUSP4 DUSP5 DUSP6 DVL1 DVL2 DYM DYRK1A DYRK3 DYSF E2F6 ECH1 ECM1 EDEM1 EEA1
EEIG2 EEPD1 EFHD2 EFL1 EFNA5 EGFL7 EGFR EGLN2 EGR1 EHD1 EIF1 EIF2AK2 EIF2AK3 EIF4E2 EIF4E3 EIF5A2 ELF3 ELF4 ELL2 ELOVL6 ELOVL7 EMC3 EMC7 EMP1 EMP3
ENO2 EPAS1 EPB41 EPB41L1 EPB41L4B EPG5 EPHB2 EPS8 ERBIN EREG ERG28 ERGIC1 ERICH1 ERN1 ERO1A ERP29 ERP44 ERRFI1 ESCO1 ESF1 ESRRA ESYT2 ETFA EVI2A EVI2B
EXOC2 EXOC6B EYA4 FA2H FADS2 FAHD1 FAM117A FAM135B FAM149B1 FAM162A FAM168B FAM174A FAM219A FAM241B FAM50A FAM89A FASN FASTKD2 FBXO10 FBXO25 FBXO27 FBXO31 FBXO33 FBXW2 FCGRT
FCMR FDFT1 FDPS FEM1C FGF13 FGFR4 FGL1 FHIP2A FICD FLCN FLVCR1 FLVCR2 FMN1 FMN2 FMNL2 FNDC3A FNDC3B FNIP1 FNIP2 FOS FOSB FOSL1 FOSL2 FOXN3 FOXO3
FRMD5 FRMD8 FST FSTL3 FTH1 FTL FTSJ1 FUCA2 FXYD2 FYB1 GAB2 GABARAP GABRA5 GALE GALK2 GALNS GALNT18 GARRE1 GAS2L3 GATAD1 GBA1 GBE1 GCH1 GCNT2 GCNT3
GCNT4 GDF15 GDNF GFPT1 GGT1 GIPC3 GJA1 GK GLB1 GLCCI1 GLIS3 GLMP GLOD4 GLP2R GLRX GLRX3 GM2A GMNN GNA12 GNA13 GNAI1 GNE GNG11 GNG14 GNPDA1
GNS GOLGA4 GOLGA7B GOLT1A GORASP1 GPATCH2L GPC1 GPM6A GPNMB GPR137B GPR141 GPR176 GPR45 GPR52 GPR55 GPRC5A GPRC5C GRAMD2B GRB10 GREM1 GRINA GRN GSDME GSK3B GSTO1
GTF2H1 GUCD1 GUCY1A1 GULP1 GYS1 H3-5 HABP4 HACD1 HADHA HAGH HAUS6 HAVCR1 HCCS HDAC5 HDAC9 HEBP1 HECA HECW2 HELZ2 HERC5 HERC6 HERPUD1 HES6 HEXA HEXB
HIF1A HKDC1 HLA-A HLA-B HLA-C HLA-E HMGA1 HMGA2 HMGCL HMGCR HMGCS1 HMGXB3 HMOX1 HMX1 HNRNPF HOMER1 HOMER3 HOMEZ HOOK2 HOXD12 HOXD4 HPS1 HPS3 HPS4 HRH3
HS1BP3 HSBP1L1 HSD17B12 HSD17B14 HSD17B7 HSDL1 HSPA5 HSPA6 HSPB8 HSPBAP1 HTR1D HTR2B HTR3A HYAL3 HYOU1 IBTK ICAM1 ICOSLG IDH1 IDI1 IDO1 IDS IER2 IER3 IER5L
IFFO1 IFI16 IFI27 IFI30 IFI35 IFI44 IFI44L IFI6 IFIH1 IFIT1 IFIT2 IFIT3 IFIT5 IFITM1 IFITM10 IFITM3 IFNGR2 IFNLR1 IFRD1 IGDCC4 IGF2R IGFBP1 IGFBP3 IGFBPL1 IGSF8
IL10RB IL11 IL1RAP IL21R IL24 IL3RA IL4I1 IL6 IL6R ILRUN INA INO80C INSIG1 INSIG2 IQCB1 IQGAP1 IRAK1 IRAK2 IRF1 IRF2BP2 IRF7 IRF9 ISCA1 ISG15 ISG20
ITGA2 ITGA3 ITGA5 ITGAX ITGB3 ITM2B ITM2C ITPK1 ITPR3 ITPRIP ITSN2 JAG1 JAGN1 JCAD JMJD6 JOSD1 JUN KANK1 KANSL1 KANTR KBTBD2 KCNAB2 KCNH1 KCNJ2 KCP
KCTD11 KCTD5 KDM1B KDM3A KDM4B KDM4C KDSR KIAA0319 KIAA0513 KIAA1217 KIF16B KIF1A KIF21B KIF3B KIF3C KLF11 KLF13 KLF4 KLF5 KLF6 KLHDC7A KLHL21 KLHL24 KLHL30 KLHL9
KLK10 KLK6 KRR1 KRT19 KRT20 KRT34 KRTAP1-5 KTI12 KXD1 KYNU LACC1 LAMA4 LAMB4 LAMP1 LAMP2 LAMTOR1 LAMTOR5 LAP3 LAPTM4B LARP1 LBHD1 LDHA LDLR LEPROT LETM2
LGALS3 LGALS3BP LGALS8 LGALSL LHFPL2 LIF LIMA1 LIN52 LIN54 LINGO1 LIPG LLPH LMBR1 LMBRD1 LMNA LMO7 LMTK2 LMX1B LOC112694756 LONP1 LONRF1 LONRF3 LOXL2 LPAR1 LPCAT1
LPIN1 LPIN2 LRFN4 LRMDA LRP12 LRP8 LRRC20 LRRFIP2 LSM14B LTAP1 LURAP1L LUZP1 LY6K LY96 LYN LYNX1 LYRM2 LYSET LYST LZTS3 M6PR MACF1 MACO1 MAFF MAFG
MAFK MANBA MAP1B MAP1LC3B MAP2K1 MAP2K2 MAP2K3 MAP3K1 MAP3K10 MAP3K13 MAP3K2 MAP3K21 MAP3K9 MAP4K3 MAP4K4 MAPK3 MAPK8IP2 MAPK9 MAPKAPK2 MAPKAPK3 MARCHF8 MAST2 MAX MBOAT7 MCL1
MCOLN1 MCOLN3 MCTP1 MCUR1 MDH1 MEAK7 MED10 MED31 MED8 MEF2A MEF2D MEGF6 MEGF9 METRNL MFF MFHAS1 MFSD1 MFSD12 MFSD2A MFSD6 MGAT4B MGAT5 MGLL MGST1 MGST3
MICA MICB MICOS10-NBL1 MICU1 MID1IP1 MIER1 MITD1 MKRN1 MLKL MMAB MMP1 MMP17 MOAP1 MOK MON1B MORF4L2 MOSPD1 MOSPD2 MOXD1 MPRIP MPZL1 MREG MROH1 MRPL34 MRPS15
MRPS17 MSANTD3 MSANTD4 MSI2 MSMO1 MT2A MTCH1 MTCH2 MTCL3 MTFR1 MTHFR MTMR14 MTMR4 MTRF1 MUC13 MUSK MVD MVK MVP MX1 MX2 MXD1 MXI1 MYADM MYCBP2
MYD88 MYDGF MYEOV MYH14 MYO1B MYO5A N4BP2L2 N4BP3 NAB2 NAGK NAGLU NALCN NAMPT NAP1L5 NAPSA NARS1 NAT8 NAV3 NBR1 NCEH1 NCF2 NCKAP1 NCOA3 NCOA4 NCR3LG1
NCS1 NDRG1 NDRG4 NDUFAF1 NEDD4 NEK6 NEXN NFIL3 NFIX NFKB2 NFKBIB NFKBIE NFX1 NHLRC1 NHSL1 NIBAN1 NID1 NID2 NIPA1 NIPAL2 NLRC5 NMI NMRK2 NOAZFP NOD2
NOMO3 NOP10 NOTCH2 NPC1 NPC2 NPLOC4 NPR1 NR0B1 NR1D1 NR1H2 NR4A1 NR4A2 NR4A3 NRCAM NRDC NSDHL NSFL1C NSMCE2 NT5C2 NT5E NTMT1 NUAK1 NUCB2 NUDT14 NUFIP2
NUPR1 NUTM2E OAS1 OAS2 OAS3 OASL OCIAD2 OGA OGDH OGFR OPA3 OPN3 OPTN OR2A25 OR4D1 ORAI3 OSBP2 OSBPL10 OSBPL1A OSBPL3 OSBPL9 OSER1 OSGIN2 OSMR OSTM1
OTUD1 P2RX4 P4HA1 P4HA2 P4HB PACC1 PADI3 PAG1 PAK4 PALLD PALM2AKAP2 PANK1 PANK3 PANX1 PAPSS2 PAQR5 PARP10 PARP11 PARP12 PARP14 PARP16 PARP9 PATL1 PATL2 PBDC1
PCBP1 PCDHA12 PCDHA6 PCGF5 PCSK9 PCYT1A PCYT2 PDCD6IP PDE4B PDIA6 PDK3 PDK4 PDP2 PDPK1 PDXK PDZD8 PEA15 PELI3 PELO PEPD PER3 PEX11A PFDN2 PFKFB2 PFKFB4
PFKP PGK1 PGPEP1 PGRMC1 PHC2 PHF1 PHF20 PHF7 PHLDA1 PHLDA2 PHLDA3 PHLPP2 PHTF1 PHYH PI4K2A PIAS2 PICALM PIK3C2A PIKFYVE PIM3 PIP4K2C PIP4P1 PITPNA PKIB PKM
PKN1 PLA1A PLA2G4A PLAA PLAAT3 PLAAT4 PLAT PLAUR PLBD2 PLCG2 PLD6 PLEKHA4 PLEKHA8 PLEKHB2 PLEKHM1 PLEKHM2 PLEKHO1 PLEKHO2 PLEKHS1 PLIN2 PLIN3 PLK3 PLLP PLOD1 PLP2
PLPBP PLPP6 PLSCR1 PMAIP1 PML PMP22 PNKD PNMA2 PNMA6A PNPLA3 PNPLA8 PNRC1 PODXL POLR3C PORCN PPARA PPARG PPARGC1B PPFIA4 PPFIBP2 PPIF PPM1H PPP1R11 PPP1R14A PPP1R15A
PPP1R18 PPP1R3B PPP1R7 PPP2CB PPT1 PPY PRDX5 PREX1 PRG2 PRICKLE1 PRKAG2 PRKCA PRKCE PRKCH PRNP PROSER2 PRR20G PRUNE2 PRXL2A PRXL2C PSEN1 PSG4 PSG5 PSMB8 PSMC2
PSMC4 PSMD8 PSME4 PTDSS2 PTGR1 PTGS2 PTPN1 PTPN2 PTPN3 PTPRB PTPRH PTPRK PTPRR PTRH2 PWWP2B PXDC1 PXMP2 QPCT QSOX1 RAB11FIP4 RAB11FIP5 RAB1A RAB22A RAB27B RAB29
RAB31 RAB32 RAB38 RAB3B RAB3IL1 RAB5B RAB6A RAB7A RAB9A RABEP1 RABGEF1 RABGGTB RAI1 RAI14 RAMAC RAP2B RASA3 RASEF RASGRF1 RASSF3 RBCK1 RBP4 RBP7 RBPMS RCAN1
RCBTB1 RDH10 RDH11 REC114 RELB RENBP REPIN1 RESF1 RETREG2 RETSAT REXO2 RGS17 RGS9BP RHCG RHEB RHEBL1 RHOBTB2 RHOBTB3 RHOF RHOQ RICTOR RIGI RIMKLA RIOK3 RITA1
RLIM RMND1 RMND5A RNASET2 RND1 RND3 RNF10 RNF103 RNF103-CHMP3 RNF113A RNF115 RNF130 RNF138 RNF14 RNF145 RNF157 RNF168 RNF185 RNF19B RNF6 RNF7 RNLS RNMT RPGRIP1 RPH3A
RPP25 RPS6KA4 RPS6KA5 RPS6KC1 RRAGA RRAGC RRAGD RRP1B RSAD2 RSPH3 RTN4 RTN4R RTN4RL2 RUNDC1 RUNX1 RUNX2 RUNX3 RUSC2 S100A11 S100A13 S100A2 S100A6 SACK1G SAMD4A SAMD5
SAMD9 SAMD9L SAP30 SAT2 SAV1 SBDS SBNO2 SC5D SCAMP3 SCAMP4 SCAPER SCARB1 SCARB2 SCART1 SCD SCGB1D1 SCLY SCML1 SCO2 SCPEP1 SCRN1 SCX SCYL1 SDCBP SDF2L1
SEC11C SEC14L1 SEC23B SEC61G SEL1L3 SELENOH SEMA4B SEPHS2 SEPTIN3 SERAC1 SERINC1 SERPINB8 SERPINE2 SERTAD2 SETDB2 SFR1 SFTPA2 SFXN3 SGTB SH2B3 SH2D5 SH3BP4 SH3BP5L SH3D19 SH3GLB1
SH3RF1 SHANK2 SHB SHFL SHISA9 SHISAL2A SIAH1 SIRPA SIRT2 SKIC3 SLAMF7 SLC11A1 SLC12A7 SLC15A4 SLC16A13 SLC16A3 SLC16A4 SLC16A6 SLC17A5 SLC17A7 SLC1A3 SLC20A1 SLC22A2 SLC25A1 SLC25A13
SLC25A25 SLC25A30 SLC25A32 SLC25A37 SLC25A38 SLC25A40 SLC25A44 SLC29A2 SLC2A1 SLC2A13 SLC2A3 SLC2A6 SLC30A3 SLC31A1 SLC33A1 SLC35B2 SLC35B4 SLC35F6 SLC35G2 SLC37A1 SLC38A1 SLC38A2 SLC38A4 SLC38A6 SLC38A7
SLC39A14 SLC41A1 SLC43A3 SLC4A2 SLC50A1 SLC51B SLC66A1 SLC67A1 SLC6A17 SLC6A6 SLC71A1 SLC9A3 SLCO1B3 SLCO3A1 SLCO4A1 SLCO4C1 SLK SLTM SMCO3 SMCR8 SMG8 SMIM10L1 SMIM26 SMIM29 SMIM30
SMIM31 SMOC1 SMOX SMPD1 SNAI3 SNAP25 SNAP29 SNAP91 SNCA SNED1 SNTA1 SNTB1 SNX10 SNX11 SNX12 SNX2 SNX3 SNX30 SNX33 SNX8 SNX9 SOAT1 SOAT2 SOCS2 SOCS4
SOCS5 SOD2 SORT1 SOX30 SP100 SP140L SPAG9 SPART SPG21 SPHK1 SPINK1 SPIRE1 SPMIP1 SPNS1 SPNS2 SPOCD1 SPON2 SPRED1 SPRING1 SPRY2 SPRY4 SPTB SQLE SQOR SQSTM1
SREBF2 SRGAP1 SRGN SRPRA SRPX SSH1 ST13 ST3GAL1 STAM STAMBPL1 STARD4 STAT1 STAT2 STAT5B STBD1 STC1 STC2 STING1 STK17A STOM STRBP STRIP2 STS STX3 STX7
STXBP1 SUCO SULT1C4 SUPT6H SWAP70 SWT1 SYNC SYNJ2 SYNJ2BP SYNM SYNRG SYT7 TAC4 TAF13 TANC1 TANK TAOK3 TAPBP TAX1BP1 TBC1D14 TBC1D2 TBC1D20 TBC1D25 TBC1D7 TBL2
TCAIM TCEA1 TCEAL4 TCEAL9 TDO2 TDP2 TDRD7 TDRKH TEKTIP1 TENT5A TFG TFPI TFRC TGFB2 THAP8 THEM6 THEMIS2 THSD4 TICAM1 TIMD4 TIMM10B TIMP1 TIMP2 TINCR TIPARP
TLCD3A TLE1 TM2D1 TM4SF1 TM4SF19 TM7SF2 TMBIM1 TMEM126B TMEM135 TMEM140 TMEM144 TMEM147 TMEM154 TMEM156 TMEM158 TMEM161B TMEM167B TMEM181 TMEM192 TMEM248 TMEM38B TMEM39A TMEM51 TMEM53 TMEM54
TMEM62 TMEM74 TMEM97 TMEM98 TMLHE TMOD1 TNFAIP3 TNFRSF10A TNFRSF10B TNFRSF10D TNFRSF12A TNFRSF14 TNFRSF21 TNFSF9 TNIP1 TNIP2 TOLLIP TOM1 TOR4A TP53BP2 TPBG TPD52L2 TPRA1 TPRG1L TPT1
TPTE2 TRANK1 TRAPPC3 TRAPPC6B TRAPPC8 TREX1 TRIB3 TRIM11 TRIM14 TRIM21 TRIM22 TRIM25 TRIM26 TRIM27 TRIM38 TRIM47 TRIM5 TRIM54 TRIM56 TRIM6-TRIM34 TRIO TRPM2 TRPM7 TRPV2 TSC1
TSC22D2 TSC22D3 TSC22D4 TSPAN3 TSPAN5 TTC1 TTC17 TTC3 TTC7B TUBA1A TXN2 TXNDC16 TXNRD1 UAP1L1 UBASH3B UBB UBC UBE2H UBE2L6 UBE2M UBE2Q1 UBN1 UBXN4 UGCG ULBP2
UMAD1 UNC13A UPP1 UPRT URGCP USF2 USP18 USP32 USP36 USP48 UST UTP3 UVRAG VAC14 VAT1 VDAC2 VEGFA VEGFB VEGFC VIPR1 VLDLR VMA12 VPS11 VPS18 VPS26C
VPS35 VPS35L VPS37B VPS41 VPS53 VSIG2 WARS1 WASF2 WASHC2A WASHC2C WASHC5 WBP2 WDPCP WDR44 WDR45B WDR59 WDR81 WHAMM WIPI1 WLS WNT7B WSB1 WSB2 WWC1 XAF1
XDH XKR8 XPNPEP1 YIF1B YIPF5 YIPF6 ZBTB1 ZBTB18 ZBTB4 ZBTB43 ZC3H12C ZC3HAV1 ZC3HAV1L ZCCHC14 ZCCHC17 ZCCHC2 ZDHHC7 ZDHHC9 ZEB2 ZFAND1 ZFAND2A ZFAND5 ZFP28 ZFP36 ZFP36L2
ZFP82 ZFYVE1 ZNF114 ZNF143 ZNF160 ZNF217 ZNF275 ZNF281 ZNF350 ZNF419 ZNF470 ZNF529 ZNF547 ZNF614 ZNF622 ZNF706 ZNF761 ZNF808 ZNF84 ZNFX1 ZP3 ZPLD1

Down-regulated or lower (967):
THY1, KIF5A, SOX9, CKMT1A, ANXA11, CCDC33, JUP, CNRIP1, VTI1B, AJM1, CDKN2C, SPACA9, PLEKHH3, UIMC1, SF3B4, KLHDC4, THOC5, AKAP14, OLFM2, DCAF6, SCG2, GALNT3, ADPRH, ORC3, ZNF43,
TUBGCP2, PRICKLE1, PLCB3, TSTD1, SUSD2, ARL17B, TAF9B, RBM42, NPM3, CALM3, STX2, SERTAD3, GSTA4, AHCYL1, OTUB1, LXN, UHRF1, PPP5C, MYO5C, DHDDS, TPPP3, RUSC1, FUT8, NT5DC2, FCHO1,
CHRDL2, UBTF, ZNF467, DDX39B, PITPNM1, CCAR2, SUOX, MYBBP1A, MACROH2A2, LEFTY1, SLC44A2, FSCN1, EXOSC5, H2AX, GEMIN6, XRCC1, NAT10, DDX41, GRIN2A, SMARCD2, TBCB, DBN1, CLSPN, AAAS, STEAP2,
FLRT2, TPM4, ARHGAP19, PDAP1, MCM3, CCDC106, DACT2, RHOA, NDUFV1, PHF12, AFMID, ZNF512B, BRD3OS, LPCAT2, CDH15, AP2A1, SMOX, ADD3, IMP4, HNRNPM, TAF15, DNAJC4, TXLNB, NKD1, ZNF25,
PPDPF, GLI1, GINS4, PLEKHG2, ALKBH4, COL3A1, KCTD1, DCTN1, PDE3A, ADGRA3, CHST12, ANP32A, TP53I3, GTPBP3, PLD2, TRNT1, HEXIM1, SIRT3, POLE, BRAT1, PER2, GPR137, CTNND1, BRD8, MLH1,
CORO1A, COL4A5, TCF19, DDX23, SRRM1, APEX1, SLC4A11, KCNH3, KDM5D, CORIN, TTI1, RASSF3, EME1, PCSK7, LRRC45, CARMIL3, ANKRD13B, CDCA8, SLFN13, ADAMTS10, SCNN1A, CNN1, MSTO1, SLC43A2, FOXE1,
RAB3D, EFHC1, CPNE1, CHERP, AP2B1, GKN1, PPP1R16A, C1QTNF6, NRP2, ABCC12, SARS2, RNF26, SCN1B, KAT2A, PIF1, ISYNA1, NDUFB9, OSBPL6, CHAMP1, FAXDC2, MARCHF2, ESPL1, NPTX1, SSTR2, HNRNPA0,
TIMELESS, HHIPL2, ODF2, MORC4, POLR3H, ADORA1, VPS52, SNRPA, DROSHA, ZNF519, NKX2-1, MAPRE2, HYAL2, TRIP13, BMP6, BLMH, VPS72, CCHCR1, MRPS24, ADGRG3, NOL6, CACNA1G, FKBP11, DDX42, DDX56,
SKIDA1, COL26A1, PTMS, AMPD2, ICAM5, MAGED1, ZFYVE19, U2AF2, SULT2B1, RADIL, PRRT1B, GIT1, KCNN1, MRM1, CEMIP2, HENMT1, FLAD1, ARHGEF7, CDC20, HNF1B, EXOSC4, SLC35E2B, BCL7C, TAFAZZIN, PALD1,
ZNF76, MRI1, C2orf81, TFEB, CASP2, ACE, SLC24A1, CCNB1, RHPN1, ARRDC2, NCALD, FCER1A, RFC5, GPS1, DZIP3, NPHP4, DIO3, BOP1, GAS2L1, CENPX, FASTKD4, SLC2A8, RHOBTB1, NOL4L, CCDC18,
GNB2, ZNF300, KDELR1, ADAMTS15, DDB1, TAF6, THRA, ABCF2, ARL4C, CHST15, ELAC2, CANT1, MARCHF1, EML4, SOX7, SH3RF2, SART1, PPM1G, SLC9B1, TLE6, POGLUT2, ULK1, CASKIN2, USP25, NHERF2,
WDR18, EDC4, PHKB, CYP2S1, CACNA1D, DCAF15, SHPK, CHDH, TRIM28, CDC7, WIZ, CACTIN, RAB37, SAFB2, LIMD1, MED25, CDC50A, UBQLN4, HIP1, KIF22, PLEKHG3, ADGRG6, CCDC74B, GLT8D1, PCIF1,
FZR1, TNS4, TRIM6-TRIM34, NME4, PTGES2, SFRP5, PPP1CA, PRKCA, EEF1D, RHOU, SNRNP200, SUFU, SNCG, PPIH, SPATA31A7, HTR1B, CHAF1B, SNAP47, ABHD14B, ZNF362, GPR162, KIF15, COQ8B, SSBP4, EHMT2,
EXOSC2, TCF25, CHGB, KIF20A, MYO10, SPOUT1, BRF1, TEAD4, CENPO, PRPF4, COG4, KSR1, FBF1, INAVA, PLCXD1, RPS16, WASF1, ROBO1, CAPZB, C1orf216, RARG, SH2D3A, NOC4L, TRIM66, SRPK3,
RPL29, CHTF18, CCNB2, CHST14, IFT122, TGIF2LX, TCF7L2, QARS1, SAFB, SETD6, CCNF, ANXA1, HNRNPH1, CDC42EP1, CARHSP1, PABPC4, ELL3, SALL2, EFCAB12, TUT4, ATP6V1E2, FBXO24, DMAP1, BCL3, KIF23,
DUS1L, RNASEH2C, AKT1, S100A9, DEDD, FBLN2, SIN3A, ABCB9, FGG, ASL, FANCA, KLK14, PHB2, PROC, NRM, TCOF1, LRIG3, SDC3, IMPDH2, TTLL7, GPC3, GALNT6, DEAF1, TK1, ASB4,
ZNF687, IFT22, FLYWCH2, POLR2I, GRK6, FAM133A, POGLUT3, PDHB, HR, ARHGEF39, POLN, SNAI1, RTEL1, SRMS, H4C15, PFAS, MB21D2, OGFOD2, RUBCNL, ADNP, LTB4R, PHAF1, PRPF31, ZNF512, NPIPA2,
MED20, CDK16, ARAP3, DRD1, ALDH3A1, TPX2, EIF3F, DYNC2I2, RHOV, PKMYT1, ALDH4A1, SNRNP70, PLCXD3, GEMIN2, TUFM, PRAME, NDUFB10, ALX4, TNFRSF1A, GRID2, C21orf58, SAMD15, ECE1, CCDC124, PODNL1,
POLR1A, ERCC6L, BCL2L12, HSD17B4, PYCR1, FN1, OR10H1, KIF18B, CDCA3, SLC26A2, DCUN1D2, IL1R1, NOTCH3, EGFL8, NR2F1, THBS1, WDR77, KLF9, TCF7, LRRC14, NCAPD2, PEX6, CEP131, UNC93B1, DYNLT2B,
TROAP, FANCD2, PPT2, DNMT3A, TMEM121, LIAT1, FGA, DPH2, HECTD3, DGCR2, BAMBI, DSCAML1, MAP3K6, PCBP2, HTRA3, HAUS7, JMJD8, SSBP3, PTPMT1, LOC102724023, FUS, POLRMT, TACC3, MRM2, INTS11,
NDUFA2, NEURL4, ERLIN1, PLPPR2, SCARA3, GAS7, ASZ1, CRHR1, SALL1, TP53, NPRL3, AFAP1L2, HARS1, FKBP10, EVA1C, EIF3G, GRAMD1A, OR10A2, CAPNS1, RCCD1, HTRA2, OR1J2, SFRP4, AXIN2, PTTG1,
PMEPA1, RTTN, MTA2, PRR12, MARCKSL1, SORBS3, RUVBL1, EPHX2, MCM5, IL12RB1, CCN4, SUN2, LRRC4B, PTGER4, HOXB6, ACSM3, KRT83, WDR46, DHX40, NLN, PRKCSH, SPSB2, NASP, ZNF34, TERT,
ATP5MC2, NOP56, DHFR, SUMO2, TMEM42, VARS2, ALDH3A2, ADRA1D, WDR5, EPN1, TMEM80, EIF3C, ABCF3, SLC52A1, CCDC89, SPAG5, SBDS, PRTFDC1, IGFL4, MANSC1, CD37, LPCAT4, CCDC28B, PLK1, ALAD,
BCAS1, SLC5A5, NDUFS2, DOC2B, CBX5, ST6GALNAC1, UNG, MEN1, TTLL12, HS6ST1, ATF7IP, PDE10A, ASRGL1, CCN6, ALKBH2, PWP2, PABPC1L, DNMT1, IFFO2, INTS5, NAV1, RNASEH2A, LLGL1, TNS2, RPP40,
CIMIP2B, SLC25A10, TAX1BP3, ZNF658, DHODH, PRPF3, CEND1, PPP2R1A, CMKLR1, LMNB2, PARD6A, PRICKLE2, DHFR2, MEX3A, RRAS, PCDH9, REEP4, GAL3ST1, GALNT15, CZIB, VCAN, PLCD4, GTF3C2, TIAM1, PER1,
CBX1, ACOXL, NKD2, AMACR, AURKB, TONSL, SMC1A, ALDH1A1, EDN1, HMG20A, TUBG1, BRD1, POLA2, CDH24, TEDC1, DSN1, HP1BP3, ADAM29, ACD, VWA1, MAP3K7CL, GGA2, PRPF40B, RARRES1, NPTX2,
PTPN6, SLC1A7, DHTKD1, FAM50B, FBN2, SCNN1G, ADGRA2, LTBP1, TSEN54, EPHB4, REXO2, KRIT1, OR1I1, CDC42EP4, FLOT1, ALDH18A1, CYBA, HDAC3, NES, SLC38A1, DEPDC7, B4GAT1, MPP3, SERPINA3, POLD1,
C11orf24, CTXN1, NREP, RPLP2, SRSF7, SF1, WBP1, SDK2, RECQL4, PFKFB3, CCNE1, ARF3, KEAP1, WDFY2, WNT10B, TMEM37, PCDHA2, PTGR2, POFUT1, CPLX2, HCFC1R1, AGR3, LRRC51, MAML3, TKT,
USP3, HELLS, DALRD3, PRR3, POP5, TNS3, NIT1, HACD2, ACOD1, FAAP100, CNPY4, NUP133, ERBB2, SART3, PPP1R14B, TTC31, CCDC34, FGB, DTD1, ZBTB26, TEDC2, TPD52L1, IGF2, RNF34, SMARCD1,
HAUS5, ADGRL1, POC1A, NUP93, AURKA, CNOT3, AARS2, NUDT1, RPL18, SLC29A4, HGSNAT, ZNF354B, CREBZF, ACTG1, PVRIG, FHOD1, XRCC3, FERMT1, RNPS1, MYO19, ZMYM3, PFN1, DIXDC1, PRDX5, COQ8A,
SPATA33, RAD54L, SP9, ENGASE, PLXND1, VASN, COL15A1, COPS6, MRPL16, STK11, TESMIN, GRIK4, KLHL4, TSPYL2, SLC60A1, SLC5A6, BMP4, CHD1L, PNN, MRTFA, WDR97, KATNB1, ALX1, SIPA1, ZMAT1,
GTF2I, MCM10, DNA2, ARHGAP18, CRABP2, KIF12, ARHGAP1, CAMKK2, ANAPC1, NUMBL, SERPINA6, SETD1A, PAXX, SMPD4, NFKBID, GGCX, JAG2, CYP24A1, IDH3G, RBP1, CADM1, MC1R, HTATSF1, MTHFD1L, IMPA2,
ITGAE, FGFR3, CRIP2, FKBP5, LOC102724560, NACC2, PTK7, PLAC1, ZNF692, KMT5C, ZNF598, ITGA2B, TPM2, ID1, PALM3, GEMIN4, C12orf57, FANCG, CTDSP2, LMTK3, CALCRL, NOC2L, CPSF7, MARS1, WRAP53,
FGD5, KRTAP5-3, TNNC1, THADA, DEMA1, SLC12A9, SH3PXD2B, FOXM1, MTMR11, CPM, ADAT1, RPL36, PCOLCE, TSFM, INPP5J, IGFLR1, ANAPC5, PDE4A, MBTPS1, PDYN, MAMDC4, LPAR6, GNL1, PLCH2, CYP27C1,
GABRE, HSPBP1, CBR4, MCM7, OR9H1, RAD52, PDE4DIP, SEPTIN9, MMP28, SAMD11, SMARCC2, SRRT, RTF1, COQ6, BCAM, POTEF, VARS1, RAB43, CNN2, SRD5A1, CASTOR2, FSD1, TPPP, LFNG, SIDT2,
DDX27, HPD, PACSIN3, UBA1, PSRC1, MB, DHX57, AOPEP, HNRNPUL1, IPO4, PKDCC, RTL1, AKAP17A, CNTNAP3, MRPS9, ZNF22, GATA2, TMEM177, GRHL3, PPP2R3B, CNIH2, ZNF414, MRPS27, PRSS35, KLK11,
ZDHHC12, RPUSD3, PLSCR3, COL1A1, FOXRED1, GRB7, ZRANB3, STRA6, MYCBP, KLF16, YIPF2, MED13L, PROSER3, ASTN2, SLC29A1, SPACA6, RUMY4, CSTF3, PHF19, TAF1D, CPSF1, MMP2, ZNF326, NECTIN1, NEFL,
NDUFB11, CMIP, MGAT5B, SEMA6B, ITGA11, MPP2, PCDHB6, COL5A1, THNSL1, KLHL17, HOXA3, LRRK2, SMPD2, NLRP4, DOK3, DNAAF11, VAMP1, ATP8B3, SSRP1, PCK2, SCFD1, TKFC, BMP1, DPEP1, PPP1R9B,
EIF4G1, P3H4, MTA3, PHKA2, VAV3, LMCD1, BAIAP2L1, KNOP1, IRF2BP1, ARMCX1, MCM4, SLC2A4RG, NTHL1, ST8SIA4, LRIG1, SELENOW, LGR6
